Diet-Induced Reversed Subsequent Weight GSE88818 1
Mus musculus, Enrichr library RNAseq Automatic GEO Signatures Mouse

Study: GSE88818
Set type: genes differentially expressed between conditions of a GEO RNA-seq study

Up-regulated or higher (250):
1810055G02Rik, 2010003K11Rik, A930033H14Rik, Aacs, Abcb9, Abhd2, Acaca, Acly, Actg1, Adam12, Agap2, Ak2, Aldob, Ank2, Anks1, Anks4b, Apba2, Apoa4, Apoc2, Apol9a, Ark2c, Arsg, Atosa, Atp10d, Atp2b2,
Atp4a, Bcl2l14, Bcl9, Bdnf, Bhlhe41, Birc5, Blnk, Brca1, Brca2, Ccnb2, Ccnd1, Cd4, Cdc20, Cdca3, Cdk1, Cebpa, Celsr1, Cenpf, Cers6, Cfap100, Cgref1, Chd1l, Chrna4, Ciart, Cnot12,
Cntnap1, Cry2, Cutal, Cyp2u1, Cyp7a1, Cyth1, Dapk2, Dbp, Dclk3, Dcx, Dgat2, Dhcr24, Dlgap5, Dnajc11, Dntt, Dtl, Dtx3l, E030018B13Rik, E2f2, Eef2k, Eeig1, Elovl2, Elovl5, Elovl6, Hlf,
Esrra, Etnk2, Fabp2, Fads1, Fads2, Fads3, Fam187b, Fam20c, Fam47e, Fasn, Fbp1, Fgfr3, Flnb, Gale, Gas2l3, Gimd1, Gldn, Glyctk, Gm11437, Gm15369, GM43738, Gm5093, Gm6741, Gm6902, Gm8941,
Gnpda1, Golt1a, Gorasp1, Gpam, Gpc1, Gria3, Gtf2e1, H1f3, H2-Q1, H3c15, H3c3, Haus8, Hcn3, Hes6, Hgfac, Hjurp, Hmmr, Homer2, Hs6st1, Kank2, Kcnk5, Kctd2, Kif18b, Kif20a, Kif4,
Knstrn, Kntc1, Lacc1, Lamb3, Ldlr, Lgals8, Lipg, Lonrf1, Lrp2, Lrrc3, Lrrc39, Lss, Lyst, Macir, Gck, Marveld1, Mfsd2a, Mgll, Mid1ip1, Miga2, Mki67, Mmd2, Mppe1, Mthfd1l, Mvd,
Nadk, Nat8f4, Nav2, Ndufaf4, Neurl1b, Nmrk1, Nnmt, Nptx1, Nrep, Ntrk2, Nup93, Oasl1, Olfml1, Olig1, Osbpl8, Paqr3, Paqr7, Pard3b, Pbk, Pcsk9, Per2, Per3, Pfas, Pglyrp2, Pgm3,
Pik3r1, Pklr, Plekha8, Plekhg6, Pnldc1, Pnpla3, Pnpla5, Poc1a, Ppard, Ppif, Prc1, Prob1, Pter, Pycr2, Rad51ap1, Rassf5, Rhobtb1, Rrm1, Rrm2, S1pr5, Sack1a, Sbk1, Sdc1, Sel1l3, Spic,
Sgsm1, Shmt1, Sipa1l2, Slc16a5, Slc1a4, Slc23a1, Slc25a44, Slc26a1, Slc2a4, Slc5a6, Slfn9, Spag5, Spata2l, Spc24, Spns2, Srebf1, St8sia3, Stap1, Stat2, Stim2, Synj2, Tbl2, Tcim, Tef, Tff1,
Thrsp, Tlr12, Tmem266, Tmem41a, Tor1a, Tor1b, Tpx2, Trak1, Treh, Trim7, Tsc22d1, Tspan31, Ttc23, Ttc7, Ttc7b, Ttyh2, Umps, Usp2, Vwce, Wdfy4, Wee1, Wnt5b, Zap70, Zfp663, Zfp710

Down-regulated or lower (250):
Nars2, Cyp2c50, Hectd2, Ubxn1, Tmem62, Ugt2b36, Slc39a4, Ca3, Smim13, Rabgef1, C2cd2, Cyp2c68, Vtcn1, Cyp2c29, Rpl10a-ps1, Sdr42e1, Mad2l2, Irf2bp2, Slc25a33, Dyrk2, Mug1, Rnf125, Vnn1, Pdk4, Abca8a,
Cnbp, Gpr108, Wrnip1, H6pd, Cyp1a2, Retreg1, Asap2, Selenoi, Chchd10, Pxmp4, Sash1, Pnrc1, Cyp2c40, Gucd1, Ccng2, Socs2, Eci2, Tgfa, Cela1, Nox4, Tfdp2, Cyp2c55, B3galt1, Zkscan1, Itm2b,
Rps26, Osgin1, Cyp4a14, Slc44a1, Rd3, Kdm5b, Kat2b, Hsd3b7, Ppp1r1b, Mcu, Fbxo8, Zbtb10, Cyp2c37, Hps4, Hivep1, Gpx1, Pigr, Bok, Ugt2b35, Pir, Inca1, Crot, Lurap1l, Tcp11l2, Gbp6,
Arhgap29, Cyp2d22, Cmbl, Cyp27a1, Cyp3a25, Ppp2r2d, Cd74, Iigp1, Obp2a, Rapgef4, Npas2, Chst15, Gstm3, Trib3, Mmd, Ethe1, Cd82, Nrn1, Acot1, Ccl28, Abcc3, Cyp2a5, Cyp2g1, Tab2, Plcxd2,
Ugt1a6a, Cyb5a, Gbp10, Ugt1a1, Irs2, Rfx4, Igfbp2, Tgtp2, Ca1, Abtb1, Pnp, Susd4, Mug7-ps, Dcxr, Ces2a, Hrg, H2-Eb1, Hsd17b11, Amigo1, Hsd17b2, Slc49a4, Dhrs3, Mapkapk3, Cyp4f13, Aox1,
Clpx, Soat2, Acsm1, Qpct, Ifi47, Gstm1, Gm18635, Mgst3, Shroom2, Ugt1a9, Adam11, Serpinb9, Tymp, Aifm3, Gabarapl1, Otud5, Nlrp12, Kansl1l, Ces1g, Nfil3, Gpld1, Afmid, Phaf1, Prdm2, Phyh,
Idh2, C130074G19Rik, Sult2a8, Arl4d, Slc60a2a, H2-Aa, Serpinb1a, Gclc, Hsd11b1, Ubb, Tgoln1, Csad, Ildr2, Gm4952, Gm7536, Thra, Dpys, Klf9, H2-Ab1, Mims1, Txnip, Angptl4, Akr1c6, Akr1c13, Fbxo21,
Akr1c12, Creg1, Mreg, Cyp3a59, Adgrf5, Tlcd4, Gsta2, Lipc, Cyp2b10, Cyp3a11, Cyp2e1, Zfand6, Clock, Pdgfc, Wdtc1, Hacl1, Zdhhc20, Pla2g12a, Ces1d, Gtf2b, Cdo1, Gsta4, Slc25a30, Mia2, Notum,
Retsat, Coq8a, Hectd1, Evi5, Blzf1, Dkk3, Ugt2b5, Klhl2, Cyp2j9, Herc4, Smad9, Blvrb, Mocos, Rps23-ps1, BC089597, Gas7, Ar, Gstp1, Mug3-ps, Ehhadh, Lbp, Unc50, Cyp4a10, Fetub, Pon1, Serpinb6b,
Ugt2b1, Heca, Ndrg1, Usp6nl, Tex2, Adck5, Pitpnm1, Sparcl1, Bend7, Avpr1a, Irf6, Zfp949, Bclaf1, Psme1, Sugct, Cyp2c54, Crip2, Stat5b, Ephx1, Etfbkmt, Avl9, Fhip1a, Pgrmc1, Gstm6
